# CRCGN016_MCF10A.WT.HP_24H:N23

Organism: Homo sapiens
Source: Harmonizome dataset Carcinogenome Chemical Perturbation Carcinogenicity Signatures
Set type: small molecule perturbation
Association: gene-small molecule perturbation associations by differential expression of gene following small molecule perturbation
Measurement: gene expression by L1000 assay

medroxyprogesterone 33.04 um perturbation at 24 h in MCF10A.WT.HP (Carcinogenome)

Increased expression (23):
- SLC1A4 (solute carrier family 1 member 4)
- IKBKE (inhibitor of nuclear factor kappa B kinase subunit epsilon)
- EPHB2 (EPH receptor B2)
- HERPUD1 (homocysteine inducible ER protein with ubiquitin like domain 1)
- DDX10 (DEAD-box helicase 10)
- ADGRG1 (adhesion G protein-coupled receptor G1)
- GNB5 (G protein subunit beta 5)
- CCL2 (C-C motif chemokine ligand 2)
- SIRT6 (sirtuin 6)
- SNX11 (sorting nexin 11)
- CEBPD (CCAAT enhancer binding protein delta)
- MAP3K19 (mitogen-activated protein kinase kinase kinase 19)
- IRF2BP1 (interferon regulatory factor 2 binding protein 1)
- ELOVL6 (ELOVL fatty acid elongase 6)
- SPAG4 (sperm associated antigen 4)
- FHL2 (four and a half LIM domains 2)
- SNCA (synuclein alpha)
- HHLA1 (HHLA1 neighbor of OC90)
- ALAS1 (5'-aminolevulinate synthase 1)
- USP5 (ubiquitin specific peptidase 5)
- MED15 (mediator complex subunit 15)
- MOSPD3 (motile sperm domain containing 3)
- TFEB (transcription factor EB)

Decreased expression (14):
TSPAN4, TM9SF3, POLR2L, ACAA1, STMN1, MAPKAPK3, DUSP14, PSMG1, STK26, PKIG, ARID4B, GSTZ1, RGS2, OXSR1
